Organism: Homo sapiens
Source: PTMsigDB
Category: sites that change under a drug in P100 assays

Proteins with sites that go up (77):
- ALS2 (alsin Rho guanine nucleotide exchange factor ALS2): S1335 up
- TK1 (thymidine kinase 1): S13 up
- PLEKHA5 (pleckstrin homology domain containing A5): S855 up
- PHLDB1 (pleckstrin homology like domain family B member 1): S461 up
- DPF2 (double PHD fingers 2): T176 up
- RPLP1 (ribosomal protein lateral stalk subunit P1): S101 up; S104 up
- TBC1D22A (TBC1 domain family member 22A): T51 up
- TNIP1 (TNFAIP3 interacting protein 1): S266 up
- ACAP2 (ArfGAP with coiled-coil, ankyrin repeat and PH domains 2): S521 up
- MARCKSL1 (MARCKS like 1): S36 up
- ZC3H18 (zinc finger CCCH-type containing 18): S868 up
- C9orf78 (chromosome 9 open reading frame 78): T253 up
- CDK1 (cyclin dependent kinase 1): Y15 up
- YTHDC2 (YTH N6-methyladenosine RNA binding protein C2): S1221 up
- AJUBA (ajuba LIM protein): S263 up
- SRGAP2 (SLIT-ROBO Rho GTPase activating protein 2): S916 up
- PDLIM7 (PDZ and LIM domain 7): T251 up
- GEMIN7 (gem nuclear organelle associated protein 7): T3 up
- PPP1R1B (protein phosphatase 1 regulatory inhibitor subunit 1B): S45 up
- TASOR (transcription activation suppressor): T921 up
- HMGB1 (high mobility group box 1): S100 up
- DST (dystonin): S1382 up
- SPHK2 (sphingosine kinase 2): S387 up
- TOP2B (DNA topoisomerase II beta): S1581 up
- MTFR1 (mitochondrial fission regulator 1): S119 up
- RPLP2 (ribosomal protein lateral stalk subunit P2): S102 up
- MICALL1 (MICAL like 1): S471 up
- PTBP2 (polypyrimidine tract binding protein 2): S308 up
- PPFIA1 (PPFI scaffold protein A1): S708 up; T761 up
- CNOT12 (CCR4-NOT transcription complex subunit 12): S672 up
- PPP1R12A (protein phosphatase 1 regulatory subunit 12A): T696 up; S507 up
- DCAF1 (DDB1 and CUL4 associated factor 1): S255 up
- H1-10 (H1.10 linker histone): S31 up
- ARHGEF16 (Rho guanine nucleotide exchange factor 16): S191 up
- SLBP (stem-loop histone mRNA binding protein): T171 up
- PRP4K (pre-mRNA processing factor kinase PRP4K): S578 up; S580 up; Y849 up
- RAB11FIP5 (RAB11 family interacting protein 5): S296 up
- KIAA1217 (KIAA1217): S357 up
- LUC7L2 (LUC7 like 2, pre-mRNA splicing factor): S347 up
- PHIP (PHIP subunit of CUL4-Ring ligase complex): S671 up
- ARHGAP23 (Rho GTPase activating protein 23): S423 up
- SIK2 (salt inducible kinase 2): T484 up
- ERBIN (erbb2 interacting protein): S1179 up
- PLEC (plectin): S4382 up
- ANLN (anillin, actin binding protein): S323 up
- EIF4G1 (eukaryotic translation initiation factor 4 gamma 1): S1187 up
- TFPT (TCF3 fusion partner): S249 up
- TRIP6 (thyroid hormone receptor interactor 6): S92 up
- C11orf58 (chromosome 11 open reading frame 58): S17 up
- FBL (fibrillarin rRNA 2'-O-methyltransferase): S124 up
- NAB2 (NGFI-A binding protein 2): S479 up
- DPYSL2 (dihydropyrimidinase like 2): S522 up; T509 up
- MATR3 (matrin 3): S188 up
- PPP1R14A (protein phosphatase 1 regulatory inhibitor subunit 14A): S128 up
- PSMA5 (proteasome 20S subunit alpha 5): S56 up
- SMARCA5 (SNF2 related chromatin remodeling ATPase 5): S116 up
- ZNF740 (zinc finger protein 740): S44 up
- PRKCA (protein kinase C alpha): S226 up
- NCBP1 (nuclear cap binding protein subunit 1): S22 up
- NUP107 (nucleoporin 107): S86 up
- PPFIBP1 (PPFIB scaffold protein 1): S37 up
- TBC1D15 (TBC1 domain family member 15): S205 up
- EIF4ENIF1 (eukaryotic translation initiation factor 4E nuclear import factor 1): S670 up; S587 up
- ARHGAP35 (Rho GTPase activating protein 35): S1179 up
- MTUS1 (microtubule associated scaffold protein 1): S1245 up
- TOP2A (DNA topoisomerase II alpha): S4 up
- LIN54 (lin-54 DREAM MuvB core complex component): S310 up
- BAG3 (BAG cochaperone 3): S173 up
- SRSF4 (serine and arginine rich splicing factor 4): S448 up
- RSL1D1 (ribosomal L1 domain containing 1): S361 up
- MISP (mitotic spindle positioning): S394 up
- PFKFB2 (6-phosphofructo-2-kinase/fructose-2,6-biphosphatase 2): S483 up
- NUMA1 (nuclear mitotic apparatus protein 1): S1225 up
- SNW1 (SNW domain containing 1): S224 up
- CAP1 (cyclase associated actin cytoskeleton regulatory protein 1): S308 up
- AFAP1L1 (actin filament associated protein 1 like 1): S747 up; S745 up
- LIMA1 (LIM domain and actin binding 1): S604 up

Proteins with sites that go down (89):
- ABCF1 (ATP binding cassette subfamily F member 1): S166 down
- ADAR (adenosine deaminase RNA specific): S825 down
- AFF4 (ALF transcription elongation factor 4): S814 down
- AHNAK (AHNAK nucleoprotein): S177 down
- AKAP12 (A-kinase anchoring protein 12): S514 down
- BCKDK (branched chain keto acid dehydrogenase kinase): S31 down
- BIN1 (bridging integrator 1): S331 down
- CASC3 (CASC3 exon junction complex subunit): S148 down
- CCDC137 (coiled-coil domain containing 137): S19 down
- CCDC88A (coiled-coil and HOOK domain protein 88A): S1702 down
- CD44 (CD44 molecule (IN blood group)): S706 down
- CDC25C (cell division cycle 25C): S214 down
- CDK12 (cyclin dependent kinase 12): S685 down
- CEP131 (centrosomal protein 131): S78 down
- CEP170 (centrosomal protein 170): S359 down
- CFL1 (cofilin 1): S3 down
- CHD4 (chromodomain helicase DNA binding protein 4): S1535 down
- CLASP2 (cytoplasmic linker associated protein 2): S596 down
- CRTC1 (CREB regulated transcription coactivator 1): S113 down
- DDX50 (DExD-box helicase 50): S41 down
- DES (desmin): S28 down
- DKC1 (dyskerin pseudouridine synthase 1): S494 down
- DSN1 (DSN1 component of MIS12 kinetochore complex): S58 down
- DSTN (destrin, actin depolymerizing factor): S3 down
- EBAG9 (estrogen receptor binding site associated antigen 9): S36 down
- EIF2A (eukaryotic translation initiation factor 2A): S506 down
- EIF4B (eukaryotic translation initiation factor 4B): S422 down
- EMD (emerin): S171 down
- EPB41L2 (erythrocyte membrane protein band 4.1 like 2): S598 down
- GPS1 (G protein pathway suppressor 1): S474 down
- HMGA1 (high mobility group AT-hook 1): S44 down
- HNRNPA3 (heterogeneous nuclear ribonucleoprotein A3): S14 down
- HNRNPM (heterogeneous nuclear ribonucleoprotein M): S575 down
- INF2 (inverted formin 2): S351 down
- LARP7 (La ribonucleoprotein 7, transcriptional regulator): S261 down
- MAST2 (microtubule associated serine/threonine kinase 2): S1407 down; S92 down
- MEPCE (methylphosphate capping enzyme): T213 down
- MGA (MAX dimerization protein MGA): S607 down
- MTCL1 (microtubule crosslinking factor 1): S263 down
- NCOA7 (nuclear receptor coactivator 7): S89 down
- NELFB (negative elongation factor complex member B): S557 down
- NKAP (NFKB activating protein): S9 down
- NOLC1 (nucleolar and coiled-body phosphoprotein 1): S508 down; S538 down; T610 down
- NSFL1C (NSFL1 cofactor): S140 down
- OGFR (opioid growth factor receptor): S349 down
- PAK4 (p21 (RAC1) activated kinase 4): S181 down
- PANK2 (pantothenate kinase 2): S169 down
- PCF11 (PCF11 cleavage and polyadenylation factor subunit): S777 down
- PCYT1B (phosphate cytidylyltransferase 1B, choline): S315 down
- PPHLN1 (periphilin 1): S73 down
- PPIG (peptidylprolyl isomerase G): T358 down
- PPP2R5C (protein phosphatase 2 regulatory subunit B'gamma): S39 down
- PRICKLE2 (prickle planar cell polarity protein 2): S695 down
- PRMT2IP (PRMT2 interacting protein): S586 down
- PRRC2A (proline rich coiled-coil 2A): S1147 down
- PUM1 (pumilio RNA binding family member 1): S209 down
- PXN (paxillin): S85 down
- RANBP2 (RAN binding protein 2): S1443 down
- RAP1GAP (RAP1 GTPase activating protein): S484 down
- RBBP6 (RB binding protein 6, ubiquitin ligase): T1468 down
- RNF113A (ring finger protein 113A): S84 down; S85 down
- RPS21 (ribosomal protein S21): S65 down
- RPS6KA3 (ribosomal protein S6 kinase A3): S369 down
- SETD2 (SET domain containing 2, histone lysine methyltransferase): T2056 down
- SF3B1 (splicing factor 3b subunit 1): S194 down; T207 down; T235 down; T326 down
- SF3B2 (splicing factor 3b subunit 2): S309 down
- SHROOM3 (shroom family member 3): S1441 down
- SIN3A (SIN3 transcription regulator family member A): S860 down
- SMARCA4 (SWI/SNF related BAF chromatin remodeling complex subunit ATPase 4): S1417 down
- SMG9 (SMG9 nonsense mediated mRNA decay factor): S32 down
- SRPK1 (SRSF protein kinase 1): S311 down
- SRRM1 (serine and arginine repetitive matrix 1): S874 down
- SUPT5H (SPT5 homolog, DSIF elongation factor subunit): S666 down
- SVIL (supervillin): S707 down
- SYNPO2 (synaptopodin 2): S611 down
- TERF2 (telomeric repeat binding factor 2): S365 down
- TNFAIP3 (TNF alpha induced protein 3): S645 down
- TPD52 (tumor protein D52): S176 down
- TPM1 (tropomyosin 1): S283 down
- TPM2 (tropomyosin 2): S283 down
- TPM3 (tropomyosin 3): S284 down
- TRA2B (transformer 2 beta homolog): S97 down
- TRIM56 (tripartite motif containing 56): T442 down
- VASH2 (vasohibin 2): S302 down
- WAPL (WAPL cohesin release factor): S221 down
- ZC3H13 (zinc finger CCCH-type containing 13): S993 down
- ZRSR2 (zinc finger CCCH-type, RNA binding motif and serine/arginine rich 2): S384 down
- ZSWIM8 (zinc finger SWIM-type containing 8): S53 down
- ZZZ3 (zinc finger ZZ-type containing 3): S82 down

Proteins with sites that go both ways (5):
- SRRM2 (serine/arginine repetitive matrix 2): S876 down; S2702 up; S297 down; T2289 up
- ZNF638 (zinc finger protein 638): S605 down; T1851 up
- ACIN1 (apoptotic chromatin condensation inducer 1): S561 up; S838 down
- MAP1B (microtubule associated protein 1B): T1949 down; T2034 up
- LMNA (lamin A/C): S277 up; S22 down

Signature: FLAVOPIRIDOL
